tamoxifen DB00675 human GSE28645 sample 2822
Homo sapiens, Enrichr library Drug Perturbations from GEO

Study: GSE28645
Set type: genes differentially expressed after treatment with a drug or compound
Resource: http://www.ncbi.nlm.nih.gov/geo/

Up-regulated or higher (268):
PRAC1, SIRT1, GAPDHP62, ABCA5, CTTNBP2, GTF2F2, SACS, LINC01465, GBP1, FGFBP2, CPN2, SMTNL2, PRKAG2-AS1, PPP2R1A, HESX1, LAMP3, LOC100134445, CFAP276, CYP1A1, LOC100240734, PIGW, HBD, LINC02381, DLG1-AS1, MARS2,
GASK1A, MT-CO3, ZNG1F, ETNPPL, ZNF791, ZNF266, GLYR1, SHISA3, DIRAS3, LOC729732, KIF18A, KLHL21, EGF, AACSP1, IGFBP4, LOC100288320, TIPARP, MCC, SLC38A12, SOX30, INSM1, SLC16A4, CENPK, LOC100505584, SMG1P5,
CTSV, MN1, SYNE3, HLA-J, CTBS, ZBTB24, SPDYE1, PHLDA1, FIP1L1, MRPL28, MTERF1, RAB37, ARHGAP12, FBXL13, H3C2, GGTLC1, LOC100508544, ZNF22-AS1, ANKLE1, MAFF, LOC101928495, AGR3, RUNDC3B, CDK11A, LOC642533,
FAM217B, LINC01588, LOC100506526, SLX1B, CUTC, FCGR2B, DDX19B, PDZK1, LOC100510495, NR0B2, RFPL1S, LOC100129029, GCOM1, LRRC57, STC2, RAD51AP1, PTGR2, C14orf39, CHST10, CCL15-CCL14, F13A1, KLHL13, ERV3-2, TIGD5, LGR6,
GOLGA6L5P, LOC100134822, HSH2D, CCDC138, WNT16, PKIB, NDUFB6, BTN3A3, TTK, LOC642817, FRG1BP, DDX20, NBPF4, RBM24, RERG, POPDC3, TRMT10A, RNF152, THRSP, ORC6, RPUSD2, SNHG5, RAD54L2, PCDHGA4, E2F8,
CXCL11, RPL7AP9, APOBEC3A, DMXL2, PLPPR4, KIT, GADD45G, TAFA4, VEZT, HMMR-AS1, MSS51, IFNA14, ZNF486, CCL20, HSF2BP, CCR7, LOC100420758, LOC646470, ZNF670, MORC1, FAHD2B, KRT35, RPS4XP6, PTPN13, RLF,
C2CD5, SVOPL, CXCL1, HLA-DRB3, TEX14, ANKRD20A9P, H1-4, ZUP1, ACAD8, ZNF267, SNAI1, RBM11, TUBA3D, LOC100293160, DLX6-AS1, AGT, RPS10, LOC100507487, LACTB2, POFUT4, ASB13, RAPGEF4, USP45, SNORA72, KRT13,
FBLL1, EMC2, LRIG3, LOC285819, ZNF485, HOXC6, LOC100288693, RBM20, LRRC70, NAP1L3, ZNF682, ZNF768, MSANTD2, KCNK6, AIRIM, IFNA7, LOC145474, SCARNA15, PGLYRP2, AMDHD1, MX1, POC1B, PHF2P1, LOC643355, FLJ41455,
TBX15, SLC25A21, FASTKD3, ZNF570, SPINK1, SMAD7, ZFP69B, ABHD3, LOC102724927, HEG1, ZDHHC15, HLA-DPA1, DHRS2, KCNV1, LOC100507197, LOC100506979, CYP24A1, TAPBPL, FAM221A, LOC101929162, ATP4A, SEPTIN7P9, TWNK, SKA1, KBTBD8,
TTC8, LOC286161, HEY2, ISOC1, PPFIA4, PM20D2, ZNF750, NRIP1, PCP4, ZNF28, ACTL6A, CCDC112, CMC1, ENKD1, CENPE, UBXN8, NTS, LMCD1, IFNA17, LOC100286909, DEGS2, MCF2L2, TIMM8A, ACE2, TRIM22,
LOC101928565, FHL2, PSD2, INSYN2A, KCTD11, SCLT1, GUSBP5, LONRF2, ALKAL2, PRSS35, RPL23AP7, DLEU2, CDKN2AIP, RAPGEFL1, SLC16A9, SLC18B1, NEK2, DDX43

Down-regulated or lower (332):
HOXB6, S100A7, CYP2B7P, TLCD2, MARCHF2, LOC100289086, ZNF467, RPTOR, RAB39A, PIH1D2, FAM209A, FRAT2, SPRYD4, C1orf162, TSACC, LOC400684, HCG4, LOC100129175, DNAJC28, LOC100129907, LOC100286925, ALX1, SLC26A11, SNX11, LOC100507376,
LINC01222, LOC101927151, LOC100507652, C2orf81, HYAL3, CLIC2, CAB39, RGS2, LOC100510649, CAPN8, POLR1A, MUM1, SIK1, MEX3B, SNAP91, LOC100506502, GPRASP1, ADA2, FAM228B, LOC90784, ARHGAP17, TAF13, MAN2B1, RNF214, LOC100505712,
LOC100129550, ADIRF-AS1, CBLN3, ATG4C, TOP3A, HDAC10, BEX4, SLC29A3, MBOAT7, POLE, LINC00572, LRRN4CL, KCTD6, MZF1-AS1, NTNG2, PIGZ, RASD2, ANAPC2, LRRC20, ZNF804A, LOC101928718, TMEM272, FCHSD1, ENTPD6, GDF1,
PDF, PGBD4, SSTR5-AS1, SPSB1, CXCL3, PRPF40B, ANO9, C5AR1, FGD1, LOC100129282, PCBD1, PRKY, ANXA2R, RASL10A, EIF2D, ZNF529-AS1, TCIRG1, NXN, ARHGEF26-AS1, FLVCR1-DT, TJP3, AARS2, MST1R, RASSF10, TMED6,
EEF1A2, ZNF585B, IL11RA, PVALB, CHD3, CBX7, LOC388882, RAB11FIP3, VCAM1, P2RY6, AFAP1L2, LOC100287411, EGR1, FDXACB1, PPP1R35, LINC00240, NR1H3, LOC100130992, ARID3B, LIF, CIAO3, NEFH, ID3, ACYP2, USP35,
ATG9A, PLEKHG6, KCNJ8, METTL2B, SPMIP5, MAFIP, ID1, ZNF615, RTL10, SSUH2, RFPL3, CIDEB, CACNA2D3, ZBTB25, CPZ, GTSE1-DT, LBX2-AS1, LINC01012, APELA, MTA2, NME3, PIWIL4, WBP1L, COG4, BRINP2,
MYO18A, ADCK1, BABAM2-AS1, FAM193A, KATNIP, DUBR, TCIM, LOC100505731, GFPT2, LOC100130428, SUPT3H, HCLS1, PRORSD1P, VEGFC, GHR, LOC100505490, SPRY4-IT1, NBPF8, LOC643201, PSD, PDSS2, CHKB-CPT1B, ACTMAP, SLC25A20, TIMM29,
SLPI, CISH, KLF1, CDYL2, AMIGO2, ZCWPW1, LRRC14, NTF4, ZNF619, CYP2B6, MGRN1, BDKRB1, LINC00963, CHST7, LOC102723701, LINC00847, LOC100271832, EWSAT1, AP5B1, IL20, LOC145837, CALCOCO1, SLC51A, HOXA4, PRAG1,
NRBP2, EPB41L4A-AS2, ZFP2, BMF, CEL, UQCC4, ZFAT, RNF43, VMP1, MAST3, EMILIN3, DNAJC27-AS1, GMPPA, ZNF136, LOC283075, MYC, TGFB2, LCA5L, FAM223B, PLCXD2, KLHDC9, LGALS1, LOC692247, EGR4, SPMIP6,
NHEJ1, WNT5A, COG7, FAM171A1, PDE4B, ADM, CIC, TMLHE-AS1, SLIT2, TMEM187, ZMYND12, BTBD8, ZNRF2P1, GNAZ, PANX1, HOXC-AS3, LOC440173, EPHX2, DAND5, IL10RB-DT, TTYH3, LY6G6C, MUL1, ENTPD3-AS1, COL5A1,
BRME1, AFDN-DT, ZNF692, PRAME, RNF39, DTX4, LZTS3, ST6GALNAC2, LYG1, ZNF547, LOC153546, SOX9, PTPN6, LOC155060, LOC389247, RUSC1-AS1, GRID1-AS1, TOX2, CORO2A, LOC100287249, PSMB9, FRAT1, AKR1C1, NR4A2, FOS,
DISP1, FLJ32255, LYSMD1, FLJ45513, HOOK2, SPRN, PCOLCE, SLC68A1, ZNF658, FAM223A, CYP46A1, CFAP54, TTN-AS1, FANK1, SPECC1L, HDAC11, LINC00294, CLDN9, STON1, MRPL45P2, LOC100506318, TUBAL3, PKN3, HECTD3, PAQR6,
HDDC3, VARS2, FGF12, RMDN3, SPCS2, PARD6A, LOC100510224, RAB26, LCT, CERK, RPUSD4, THBS2, ARHGAP4, LINC01963, ZNF597, LOC100287290, CCDC78, PIDD1, NICN1, ACSS2, TBC1D8, LOC101929224, CLHC1, CA11, SH3BP5L,
AGO3, NINJ2, LINC00886, IGDCC3, CCDC148, RBM12B-AS1, GATA3-AS1
